Set: CPC007 MCF7 24H-BRD-K88198340-10.0
Species: Homo sapiens
Database: Enrichr library LINCS L1000 Chem Pert
Set type: genes differentially expressed after treatment with a drug or compound
Resource: https://clue.io/

Up-regulated or higher (47):
- CD40 (CD40 molecule)
- ABCA6 (ATP binding cassette subfamily A member 6)
- SMC1A (structural maintenance of chromosomes 1A)
- ATRX (ATRX chromatin remodeler)
- B9D2 (B9 domain containing 2)
- SYNGR3 (synaptogyrin 3)
- LILRB3 (leukocyte immunoglobulin like receptor B3)
- HNRNPA3 (heterogeneous nuclear ribonucleoprotein A3)
- AGPAT2 (1-acylglycerol-3-phosphate O-acyltransferase 2)
- IFNGR1 (interferon gamma receptor 1)
- PPWD1 (peptidylprolyl isomerase domain and WD repeat containing 1)
- DTL (denticleless E3 ubiquitin protein ligase adapter)
- DYRK1B (dual specificity tyrosine phosphorylation regulated kinase 1B)
- CDHR1 (cadherin related family member 1)
- SH3BP5 (SH3 domain binding protein 5)
- PTPN21 (protein tyrosine phosphatase non-receptor type 21)
- MAST2 (microtubule associated serine/threonine kinase 2)
- PROS1 (protein S)
- ABCA5 (ATP binding cassette subfamily A member 5)
- DEXI (Dexi homolog)
- PTK2B (protein tyrosine kinase 2 beta)
- CASP1 (caspase 1)
- BNC2 (basonuclin zinc finger protein 2)
- LAMA1 (laminin subunit alpha 1)
- ERLIN1 (ER lipid raft associated 1)
- FANCC (FA complementation group C)
- ACTG1 (actin gamma 1)
- RASA3 (RAS p21 protein activator 3)
- ACAA2 (acetyl-CoA acyltransferase 2)
- ABCA1 (ATP binding cassette subfamily A member 1)
- CYP2J2 (cytochrome P450 family 2 subfamily J member 2)
- ALDOB (aldolase, fructose-bisphosphate B)
- EP300 (EP300 lysine acetyltransferase)
- USP14 (ubiquitin specific peptidase 14)
- CYP2W1 (cytochrome P450 family 2 subfamily W member 1)
- ERGIC3 (ERGIC and golgi 3)
- PCLAF (PCNA clamp associated factor)
- CTRB2 (chymotrypsinogen B2)
- ANKRD12 (ankyrin repeat domain 12)
- ID3 (inhibitor of DNA binding 3)
- JUN (Jun proto-oncogene, AP-1 transcription factor subunit)
- MBNL2 (muscleblind like splicing regulator 2)
- DLEC1 (DLEC1 cilia and flagella associated protein)
- C19orf53 (chromosome 19 open reading frame 53)
- FAM234B (family with sequence similarity 234 member B)
- CD81 (CD81 molecule)
- CLN3 (CLN3 lysosomal/endosomal transmembrane protein, battenin)

Down-regulated or lower (55):
ABCC2, ACTB, ALDH3B1, ALPG, ANGPT2, ANKRD36BP2, ANKRD49, ARID5B, ASMT, ATP2A3, BMP1, CAPN3, CAPNS1, CD6, CD8B, CDC14B, CDC25A, CENPC, CES3, CHRNA2, DBP, DERA, DHRS12, DHX9, DUSP3,
ETF1, EXOC2, FASTKD1, FBLN2, FERMT2, FGF18, FUBP1, GABRP, GAR1, GNG10, GNPAT, GPR161, GRIN1, GRTP1, GTF2E2, IGSF3, IQGAP1, KRT31, LAMA5, LBR, LYRM9, MEF2C, MIF, MTCL1, NAV2,
NET1, SYNE2, TBC1D31, TM9SF3, ZNF10
